Cell-essential genes in PaTu 8902
Homo sapiens, BioGRID ORCS

Genes with a Scaled Bayesian Factor (BF) greater than 0 were identified as fitness genes (hits) for this cell line in this CRISPR screen. The modified BAGEL analysis computed gene-level BFs by the sgRNAs by averaging them instead of summing them. A 5% FDR threshold was used.

Cells: PaTu 8902 (Cancer Cell Line)
Setup: Timecourse, 14 Days
Phenotype: cell proliferation
Library: Human CRISPR Library v.1.1 (CRISPRn, knockout, Cas9)
Format: Pool, negative selection
Genes scored: 17995
Analysis: BAGEL
Hit criterion: Score.1 (Bayes Factor) > 0.0
Study: Behan FM (2019), PMID 30971826

Hits (1124):
LCE1E, PLGLB2, RPA3, H2BC9, RBM39, POLR2F, PRAMEF6, SF3A3, THOC2, SF3B5, ACOX1, POLR1F, PHB1, RPL19, USP17L5, UBL5, UBA52, SRSF3, SNRPG, SNRPF, SNRPE, SMU1, SF3B3, RUVBL2, RPS7,
RPS4X, RPS3, RPS28, RPS18, RPS15A, RPS15, RPS11, RPL5, RPL34, RPL31, RPL30, RPL27A, RPL26, RPL21, RPL15, RPL13, RGPD6, RAN, RAD51, PUF60, PSMA6, PSMA3, PRPF38A, POLR2B, POLR2A,
PCNA, NSF, NPIPA5, SNU13, MAD2L1, LSM7, LSM3, H2BC15, GTPBP4, FAM86B1, DTL, CDK1, CDC27, YJU2, BCL2L2-PABPN1, ARF4, ALG1L1P, ABCE1, GTF2B, LSM2, MED6, RPL6, EIF3F, PLK1, SARS1,
PRELID3B, SNRPD3, EIF1AX, KIF23, CKAP5, RPL11, RPL36A, PSMA2, RPS23, FAU, RHEB, RPLP1, RPS5, RPS25, CCT4, PSMB3, EIF1, RPS21, IMP3, EEF2, POLR3A, RPL18A, ANAPC10, RPL36, DDX56,
CSE1L, CTDP1, RPL37A, HSPA9, PPIL2, ABCD1, NOP58, RPS19, SRP54, ATP6V0D1, SNRPA1, SF3B6, RRM1, RPL3, RPS20, SNRPD1, ERH, SCD, CPSF3, EIF4A3, RPA2, RPL8, RPL23, BUB3, RPL24,
POLR2G, XAB2, ISG20L2, CNOT3, NAA38, WEE1, DARS1, PSMA7, MED20, RBX1, INTS11, SRSF1, MED11, HMGCS1, TRMT112, EIF3A, RPS8, PKMYT1, TICRR, ELOC, RPSA, ANAPC1, RANGAP1, EIF3B, U2AF1,
TPX2, KIF18A, NIFK, TONSL, UBE2I, CDC23, LSM5, DCP2, MAT2A, CHMP2A, XRCC6, PAFAH1B1, SPC25, NUTF2, NCBP2, RPLP2, TBL3, CDC16, RPS12, RRN3, VCP, WDR33, DDX21, PGAM4, RPL7,
PRPF31, POLR2C, HNRNPK, SNRNP200, SPCS3, NARS1, SUPT6H, DDX54, LAMTOR2, PSMB4, VPS28, UTP15, GSPT1, SLC4A7, POLR2E, ATP6V0C, NAPA, GTF2E2, WDR43, EDC4, SDE2, COPB2, RRAGC, POLR3B, IGBP1,
CLP1, DHFR, AURKB, HEATR1, RPA1, RBMX, PRPF19, H3C13, POLD1, RPS16, YRDC, KRTAP9-6, VARS1, HINFP, KRAS, RSL24D1, H2BC7, H2BC3, RPAP1, RPS27A, RPL17, SNRPD2, BRF2, MFAP1, CDC7,
COPB1, ATP6V1B2, CRNKL1, MCM7, PPIAL4G, XRN1, RBM14, LSM4, 729574, CCT8, CDC20, MAK16, TLK2, PLRG1, SEH1L, CCNK, DBR1, HNRNPL, GNL3, COPS2, YBX1, DBF4, ADAR, MPHOSPH10, POLR1B,
NUDT21, DYNC1I2, PSMC3, RPL22, PRELID1, GPN2, UPF2, H2AC14, SF1, PSMB2, RPS14, H2BC4, POLR2D, TSG101, TSR2, MTBP, SCAP, EXOSC4, POLR3F, DHX37, PSMD11, RPL32, RAC1, SEC13, SBDS,
CIAO3, KIF11, CCT3, CHMP6, UTP20, TRAPPC3, NOP16, NUP133, NMNAT1, DSTN, TRAPPC8, GTF2A2, LAS1L, USP39, GINS1, XPO1, COPS6, SPC24, PWP2, MTREX, MED14, BIRC5, PSMB1, CHEK1, RPL18,
UROD, TXNL4A, RPL14, ELL, DYNLRB1, CDK7, RPS9, POLR3K, BANF1, CDC123, HAUS1, EIF3I, MCM3AP, EIF2S3, NUF2, KRTAP4-11, SFPQ, HSD17B4, NUP88, RPL13A, SEM1, GGPS1, RHOQ, PRPF8, ORC6,
ECD, MCM2, AFG3L2, BCL2L1, SMC1A, DHX8, RPS24, LDHA, TOP2A, CPSF2, PEX13, MYC, GPN1, TNPO3, ZNG1C, ESPL1, PSMD6, SEC11A, RBM22, DDX10, PHB2, WARS1, PSMC6, DDX18, PCBP1,
UBE2M, BYSL, RACGAP1, SF3A2, TUT1, KRTAP5-10, SUMO1, TARS1, PSMD14, KAT8, ARIH1, USP18, DLST, DEXI, MRPL34, SDAD1, PFDN6, ELOB, KRTAP9-4, SRSF2, RAE1, CFAP298, COPA, ERCC3, CRCP,
POLR2L, POLR2K, DHDDS, SF3B4, SMC3, COPS5, TVP23C-CDRT4, TUBB4B, RRM2, RSL1D1, NUS1, PPIL4, RPL4, FBXO5, COPZ1, EFTUD2, AQR, PSMD12, UBA1, SRP19, UBB, SF3A1, GINS2, ADSL, KCMF1,
EIF2B4, BUD31, PDCD11, RPL7A, PSMA4, ACTR2, CHAF1B, VCY, RASA4, TOP1, PCBP2, PGD, ANKLE2, RACK1, RTF2, CARS1, ATP2A2, CCT2, SUPT16H, RAMAC, SDHC, MCM6, NAA15, PDPK1, IFITM3,
PEX19, MED22, RPL10A, CENPE, TMEM183A, NVL, U2AF2, EIF5A, IPO11, CDC5L, PLK4, IARS1, GMPPB, NRDE2, SAMM50, NOL9, CDK11A, EIF4E, NPEPPS, EPRS1, POLR2I, ACSL3, FIP1L1, UBTF, PPP1CA,
PSMA1, PRPF4, CHAF1A, NOL6, CDT1, POLR1A, RPL35, TAF10, GMPS, PFDN2, BAK1, DDB1, KIN, EIF3J, RPL23A, URI1, NUP155, CENPC, RPS2, SPOUT1, RBM25, IGF1R, ENY2, DTYMK, WDR18,
MED31, ATP1A1, HCFC1, EIF2B2, DENR, H3C14, POLR1C, HDAC3, TFDP1, VPS25, NEDD8, SNW1, TRPM7, LTV1, EIF2S1, RPF2, RCL1, CDK9, WDR75, NUCLEOLIN, YARS1, RNF113A, CWC22, MDN1, RPS13,
LCE1F, TAF12, MED27, EIF3G, ABCF1, SAP30BP, RIOK2, RPS6, SAE1, POLE2, RBBP4, TUBA1C, MASTL, H2AC15, NUP160, DSCR4, RPP38, KRTAP9-2, ATP6V1E1, TUBB, CLTC, SMC4, DUXA, TAF6, EIF3D,
ATP6V1G1, CCT6A, NSA2, GOLGA6A, ZNF705D, TBC1D3F, BUB1, SRSF7, ZNF141, AAMP, RFC5, INTS9, RCC1, CDC73, RIOK1, H2BC11, RPL38, VCX2, PSMA5, KPNB1, DHFR2, KRTAP5-6, ABT1, UMPS, PSMB7,
GTF2E1, MRTO4, KRTAP4-2, NUP85, DDX47, CDC45, MTOR, SNRNP25, RPL12, HAUS3, PPP4C, NAT10, PSMC4, EIF2B5, RRP15, VIRMA, PPWD1, EIF2B3, RFK, DHX16, WDR12, LARS1, BUD23, PSMD13, TRAPPC2,
NCAPG2, SLC7A5, PDRG1, RABL2A, METTL16, DYNC1H1, DDX51, PMPCA, NUP205, NUP98, AMD1, CMPK1, DIMT1, NCAPH2, STX4, H2AC16, PPP1CB, RGPD4, PPIA, ERCC2, ATP5F1A, DLD, PPAN, HSBP1, MED18,
PRC1, CCT7, RBBP8, UBR4, UXT, NCBP1, INCENP, RPL27, SUPT5H, NAPG, AP1S2, SS18L2, PRPF18, METTL15, TIPARP, LUC7L3, WDR70, H3-5, FBL, NCAPH, NAMPT, UTP25, MEPCE, BMS1, ATP6AP2,
GGTLC2, SSX4, AARS1, AKR1B15, TIMM13, ZNF207, UPK3BL1, SNUPN, PRR13, H2AJ, MAD2L2, EXOSC9, SYNCRIP, RAD21, CENPN, SKIC8, ANGPTL5, LCE1A, CMTR1, CTR9, TIMM44, POLR2M, FARSB, NUP50, SMC2,
SMS, ERVW-1, OGT, ACTR10, PAM16, RRAGA, RRP12, PGGT1B, EIF2S2, SACM1L, PRPF38B, PSMC1, DHX15, NOC4L, NKAP, TAF1B, HNRNPC, STRAP, RPL7L1, PTPN11, KARS1, CCNA2, ETF1, PCID2, NUP214,
CBX3, MED26, ANAPC2, CCNB1, DDX41, NUFIP1, NMD3, LAMTOR3, IGLON5, PPP1R12A, CDCA8, RBM17, PHAX, LTO1, CDC42, GNL2, UTP18, PPP1R10, DHX9, DKC1, SRSF11, WDR82, POP4, INTS4, NDUFB3,
DNM2, GNL3L, FAR2, NFS1, PDCL2, MCM5, SNAP23, POLR1H, EIF3CL, HNRNPH1, DPY30, CENPW, SNRNP70, POLR3C, PES1, ZNG1A, RPP14, THOC5, PNN, WDR3, BUB1B, DAD1, SNAPC4, NRF1, KRTAP5-11,
GINS4, TINF2, TEAD4, SUMO2, SMG1, FNTA, CCNH, EIF5AL1, STAMBP, HYPK, EIF5B, PDCD7, SNRNP35, BRD7, RPL28, IMP4, RNF103-CHMP3, NCAPD2, ATP6AP1, GMNN, BRIX1, RRP1, EFL1, SIN3A, ILF2,
TTC1, MT1E, MARS1, METTL14, TRAPPC11, NDUFC2-KCTD14, TBCA, DDX27, CDC37, FCF1, NOL7, WDHD1, PNRC2, ALG11, POLA2, DDX3X, HEPN1, PABPN1, RABGGTB, AATF, EXOSC2, RMP64, BCAS2, MCTS1, PSMD1,
GUK1, ARL2, CTCF, RPTOR, DNAJA1, USP10, GBF1, WDR5, CHMP7, NCAPG, DOCK5, ZNF407, PSMD3, CRIPTO, NXF2, MICOS10, RBBP5, CTPS1, DUT, NOL10, AKIRIN2, CACTIN, ECT2, RNGTT, OTUD4,
ADSS2, HAUS7, DDX59, UTP11, NGDN, NPLOC4, POP5, PSMB6, IFNA1, KRTAP21-1, FECH, DEFB129, HMGCR, WDR46, BPTF, H2BC13, ADH5, NHP2, ATP6V1H, RPL29, RPAP2, URB1, XRN2, GGTLC1, KRTAP5-1,
BMPR1A, HMGA1, ATP6V1D, MRPS21, PSMD4, SLC25A38, SOD1, PAK1IP1, EIF3C, CCDC152, OGDH, ZNF285, RPLP0, PRAMEF11, PSMC5, PSMB5, CRCT1, TPR, ZCCHC9, MED30, DHX33, RBMXL1, EXOSC3, NME2, DPCD,
SPDL1, IMPDH2, SLC25A3, YTHDC1, PSPC1, EIF6, EIF5, FARSA, OTOP1, ABCB7, POLE, PPP1R11, PISD, PIK3CA, ZNF91, BNIP1, HSPA8, MYH9, TFRC, HYLS1, CHERP, DEFB125, INTS7, MCPH1, MED28,
TAF13, TCOF1, SGO1, NDUFB9, CCDC12, YPEL5, ABHD17A, TPTE2, SRRT, IDH3A, KRTAP5-8, TVP23C, USP37, SMARCA5, KRTAP12-4, LCE5A, TANGO6, NIP7, CDC26, UQCRH, CD8B, CAD, ANAPC4, HIBCH, ZNF236,
YWHAE, PPP1R8, EMC3, NDUFA5, NUP58, POLR3E, COPS4, RBM19, TUBA1B, MRPS5, H2AC17, JUNB, TP53RK, RPL26L1, PRIM1, WDR25, HUWE1, TDG, APEX2, HSPE1, CCT5, EWSR1, DPPA3, SNAPC1, ATP6V1F,
MAX, UBE2V1, POLR2H, NUP54, WDR36, ORC1, SCFD1, PSMG3, LLPH, H3-4, NRBP1, ISCA1, FBXO11, GABPA, FTSJ3, H2BC8, INTS3, LSM10, DDOST, NUDC, MRPL36, NFYC, UBE2C, IFNL2, ARPC3,
NDUFAF1, SLC31A1, ULBP2, AK6, RPL35A, ZNF335, PRMT1, TTC27, NPAT, SSU72, ZNF511, SCGB1C1, ZNF729, LSM6, SNAPC3, GSTA5, MMS22L, DSN1, RNPS1, PPP1R14B, ZNF273, RBBP6, TCEAL7, TOPBP1, DEPDC1,
ST3GAL1, POLD3, SLU7, UTP6, GFPT1, RNMT, TMSB15A, LSM11, EIF4A1, BRF1, RPAIN, UAP1, PRAC1, RPS10, HMGB1, MYL12A, ST3GAL6, SVBP, SPRR1B, RNPC3, USP12, EIF4H, DONSON, SNX25, TRAPPC5,
MBTPS1, ZNF486, KRTAP4-8, CYB5B, NDC80, CENPM, CXCL11, ZBTB11, TIMELESS, SYMPK, IPO7, TRRAP, MYBL1, CDC6, KANSL3, HEATR3, NSL1, LAMTOR4, NEDD1, ZNHIT6, EIF3E, HTATSF1, CIMIP2A, PAIP1, FCGR1A,
SYF2, KNL1, ARPP19, PRDX3, RRS1, SETD4, EXOSC5, METTL18, POU5F1, DDX24, ACTG1, YAE1, MRPS10, DDX52, ALG10B, UBA2, GTF2H1, APIP, VCX, ISY1-RAB43, NXT1, SSRP1, KXD1, UBE2S, CHCHD2,
SASS6, AHCTF1, TAF1A, GSK3B, PFN1, APOBEC4, CNOT7, EIF1AD, TRIM61, STRADB, YJEFN3, PRKACA, PSMD2, HIKESHI, SRSF6, NDE1, MCM3, CCDC144A, TTI1, FKBP1A, AK4, MYBBP1A, SNF8, CCDC90B, COX20,
KGD4, PSMG4, GARS1, YES1, FAM204A, DIS3, CCDC144NL, HAUS6, CPSF6, AZI2, PNO1, DDX5, SRP9, MTX2, NUP43, VMP1, NLE1, DNTTIP2, TMA16, PPA1, CYCS, VRK1, ARL10, STARD7, PRPF6,
CCAR1, LIMS3, TMEM243, EXOSC8, RPF1, RAD17, BDP1, TMA7, ARMC7, PRPF40A, SENP6, CEND1, PTMA, ME2, CHCHD4, ARPC4, DNAJC11, LYRM4, RAD52, PABPC1, TOMM40, SUGP1, TFIP11, PPP1R1A
